# CPC013 PC3 6H-s1085-10.0

Organism: Homo sapiens
Source: Enrichr library LINCS L1000 Chem Pert
Set type: genes differentially expressed after treatment with a drug or compound
Resource: https://clue.io/

Up-regulated or higher (159):
COL1A1, APOE, PVR, COPS7B, DDX52, CLU, KIF3B, PPP2R5D, HSPA1L, DMTN, ADCK2, ARID1A, HEG1, IFNGR1, NR3C1, ENPP1, DAPK1, FNDC4, CCDC59, CAT, REX1BD, AP1S2, ANGPT2, C1QA, P4HA2,
GNAI3, MTERF3, NR2E3, NPHS1, PTPRC, HDAC6, CORO1A, DRD1, CCND2, GTF2E2, OGFRL1, CLEC16A, ENDOU, RAB3GAP2, KIR3DL1, ARHGEF18, TCP11L1, NABP2, DTX2, ABR, MCOLN1, PKLR, AHCYL2, PRAMEF11, NPTN,
CRISP1, TAF7L, NEU2, ZNF586, GINS3, DNMT3L, ALAD, AKR1C2, CAPG, DR1, HLA-DRA, APOC1, APMAP, ZNF83, APBB2, CAPN9, BCL7C, RIPOR1, HSPH1, ACADL, KCNQ2, CTNNA1, CYP2A6, CCDC144A, RAB27A,
FLNA, MEIS3P1, KIF18B, DST, ZNF91, DHRS12, ZNF492, CHMP4A, IGHM, COL18A1, ISOC1, CEP85, PTPRF, CSF2RA, ATP6V1D, HTR5A, REEP4, DNAH3, POGLUT2, ELK1, RETREG2, CD4, IL22RA1, BIN3, CYP51A1,
IGFBP1, BEST2, ARL4C, DHX38, NR4A2, IRS1, ANGPTL2, THAP12, CHRDL1, TRAPPC3, PAGR1, DICER1, IFI44L, ARHGAP28, WASHC3, ENSA, GADD45A, PTMA, NRG1, DCHS2, TMEM97, CAPN10, CA12, NOTCH1, KAZN,
BNIP3, ALG8, PRCP, LDHC, MIA2, GOLGA1, AKAP8L, UBE2C, ALDH7A1, SLC17A7, COPS8, PIP4K2A, AP1S1, ATXN2L, ADH5, FBXO24, PLS1, APAF1, CEP68, CDC14B, CCND1, CYP2E1, CA4, LAMA3, ARL4D,
LAMP1, CACNA1D, KLHL35, FOXC2, GRK6, CCNA1, FBXL12, PTK2B, MIIP

Down-regulated or lower (96):
- AASDHPPT (aminoadipate-semialdehyde dehydrogenase-phosphopantetheinyl transferase)
- ABHD17A (abhydrolase domain containing 17A, depalmitoylase)
- ACTR2 (actin related protein 2)
- ACTR5 (actin related protein 5)
- ACVR1 (activin A receptor type 1)
- ADM (adrenomedullin)
- AP1M2 (adaptor related protein complex 1 subunit mu 2)
- ARAP2 (ArfGAP with RhoGAP domain, ankyrin repeat and PH domain 2)
- ARHGAP25 (Rho GTPase activating protein 25)
- ARHGAP32 (Rho GTPase activating protein 32)
- ARID4B (AT-rich interaction domain 4B)
- ARID5B (AT-rich interaction domain 5B)
- ARIH2 (ariadne RBR E3 ubiquitin protein ligase 2)
- ASGR1 (asialoglycoprotein receptor 1)
- ATP2A3 (ATPase sarcoplasmic/endoplasmic reticulum Ca2+ transporting 3)
- BAHCC1 (BAH domain and coiled-coil containing 1)
- BBIP1 (BBSome interacting protein 1)
- BBS4 (Bardet-Biedl syndrome 4)
- BHLHE40 (basic helix-loop-helix family member e40)
- BMP5 (bone morphogenetic protein 5)
- C1orf56 (chromosome 1 open reading frame 56)
- C2CD2 (C2 calcium dependent domain containing 2)
- CADM4 (cell adhesion molecule 4)
- CASP3 (caspase 3)
- CDKN1C (cyclin dependent kinase inhibitor 1C)
- CENPM (centromere protein M)
- CGGBP1 (CGG triplet repeat binding protein 1)
- CHD3 (chromodomain helicase DNA binding protein 3)
- CISD1 (CDGSH iron sulfur domain 1)
- CLASP1 (cytoplasmic linker associated protein 1)
- CLIP1 (CAP-Gly domain containing linker protein 1)
- CNTFR (ciliary neurotrophic factor receptor)
- CROCC (ciliary rootlet coiled-coil, rootletin)
- CSNK1A1 (casein kinase 1 alpha 1)
- CYFIP2 (cytoplasmic FMR1 interacting protein 2)
- CYP1A1 (cytochrome P450 family 1 subfamily A member 1)
- CYP2A7P1 (cytochrome P450 family 2 subfamily A member 7 pseudogene 1)
- DAXX (death domain associated protein)
- DCAF6 (DDB1 and CUL4 associated factor 6)
- DDAH2 (DDAH family member 2, ADMA-independent)
- DDX3X (DEAD-box helicase 3 X-linked)
- DEGS1 (delta 4-desaturase, sphingolipid 1)
- DHX29 (DExH-box helicase 29)
- DKK3 (dickkopf Wnt signaling pathway inhibitor 3)
- DLG1 (discs large MAGUK scaffold protein 1)
- DMAC2L (distal membrane arm assembly component 2 like)
- DNAJC4 (DnaJ heat shock protein family (Hsp40) member C4)
- DSP (desmoplakin)
- DTX3 (deltex E3 ubiquitin ligase 3)
- EIF4A1 (eukaryotic translation initiation factor 4A1)
- ELAVL1 (ELAV like RNA binding protein 1)
- ELF5 (E74 like ETS transcription factor 5)
- ELK4 (ETS transcription factor ELK4)
- ENO3 (enolase 3)
- ERAP1 (endoplasmic reticulum aminopeptidase 1)
- ERAP2 (endoplasmic reticulum aminopeptidase 2)
- FBN1 (fibrillin 1)
- FERMT2 (FERM domain containing kindlin 2)
- FGA (fibrinogen alpha chain)
- FHL2 (four and a half LIM domains 2)
- FOXG1 (forkhead box G1)
- GABRP (gamma-aminobutyric acid type A receptor subunit pi)
- GAPDH (glyceraldehyde-3-phosphate dehydrogenase)
- GBX1 (gastrulation brain homeobox 1)
- GNG11 (G protein subunit gamma 11)
- GNPDA1 (glucosamine-6-phosphate deaminase 1)
- H2AC8 (H2A clustered histone 8)
- H3C8 (H3 clustered histone 8)
- HIRIP3 (HIRA interacting protein 3)
- HLA-DMA (major histocompatibility complex, class II, DM alpha)
- HMG20B (high mobility group 20B)
- HRH3 (histamine receptor H3)
- HROB (homologous recombination factor with OB-fold)
- IFNA2 (interferon alpha 2)
- JMJD6 (jumonji domain containing 6, arginine demethylase and lysine hydroxylase)
- LINC01565 (long independently transcribed non-coding RNA 1565)
- LPGAT1 (lysophosphatidylglycerol acyltransferase 1)
- LYRM1 (LYR motif containing 1)
- MAPKAPK2 (MAPK activated protein kinase 2)
- METRN (meteorin, glial cell differentiation regulator)
- NIPSNAP1 (nipsnap homolog 1)
- NOSIP (nitric oxide synthase interacting protein)
- NRAS (NRAS proto-oncogene, GTPase)
- NUP133 (nucleoporin 133)
- NUS1P3 (NUS1 pseudogene 3)
- NUSAP1 (nucleolar and spindle associated protein 1)
- OXCT1 (3-oxoacid CoA-transferase 1)
- PRR15L (proline rich 15 like)
- RECK (reversion inducing cysteine rich protein with kazal motifs)
- RFX5 (regulatory factor X5)
- RUVBL1 (RuvB like AAA ATPase 1)
- SH3BP5 (SH3 domain binding protein 5)
- TFDP1 (transcription factor Dp-1)
- TMCO1 (transmembrane and coiled-coil domains 1)
- UBE2L6 (ubiquitin conjugating enzyme E2 L6)
- ZNF287 (zinc finger protein 287)
